# convolamine-1779

Organism: Homo sapiens
Source: Harmonizome dataset CMAP Signatures of Differentially Expressed Genes for Small Molecules
Set type: small molecule perturbation
Association: gene-small molecule associations by differential expression of gene following small molecule perturbation
Measurement: gene expression by microarray

Increased expression (100):
- ACOT7 (acyl-CoA thioesterase 7)
- APC (APC regulator of Wnt signaling pathway)
- ARHGAP1 (Rho GTPase activating protein 1)
- ARPC4 (actin related protein 2/3 complex subunit 4)
- ARRB2 (arrestin beta 2)
- ATP5MC2 (ATP synthase membrane subunit c locus 2)
- BABAM2 (BRISC and BRCA1 A complex member 2)
- BATF3 (basic leucine zipper ATF-like transcription factor 3)
- BTBD18 (BTB domain containing 18)
- CACNG4 (calcium voltage-gated channel auxiliary subunit gamma 4)
- CADM3 (cell adhesion molecule 3)
- CARD9 (caspase recruitment domain family member 9)
- CBX6 (chromobox 6)
- CCZ1B (CCZ1B vacuolar protein trafficking and biogenesis associated)
- CDHR2 (cadherin related family member 2)
- COL10A1 (collagen type X alpha 1 chain)
- COL7A1 (collagen type VII alpha 1 chain)
- CPNE1 (copine 1)
- CYB561 (cytochrome b561)
- DBF4B (DBF4B-CDC7 kinase regulatory subunit)
- DNAJC4 (DnaJ heat shock protein family (Hsp40) member C4)
- DOCK4 (dedicator of cytokinesis 4)
- EFR3B (EFR3 homolog B)
- ELMO2 (engulfment and cell motility 2)
- FBXO46 (F-box protein 46)
- FKBP15 (FKBP prolyl isomerase family member 15)
- FLNC (filamin C)
- FMOD (fibromodulin)
- GCDH (glutaryl-CoA dehydrogenase)
- GLYR1 (glyoxylate reductase 1 homolog)
- GOSR2 (golgi SNAP receptor complex member 2)
- GPR107 (G protein-coupled receptor 107)
- GPRIN2 (G protein regulated inducer of neurite outgrowth 2)
- GPX2 (glutathione peroxidase 2)
- GSK3A (glycogen synthase kinase 3 alpha)
- GTF3C5 (general transcription factor IIIC subunit 5)
- HACD3 (3-hydroxyacyl-CoA dehydratase 3)
- HBB (hemoglobin subunit beta)
- HLA-DQB1 (major histocompatibility complex, class II, DQ beta 1)
- HRH1 (histamine receptor H1)
- HYAL2 (hyaluronidase 2)
- IFT27 (intraflagellar transport 27)
- IGKV1D-13 (immunoglobulin kappa variable 1D-13)
- ING4 (inhibitor of growth family member 4)
- IQSEC1 (IQ motif and Sec7 domain ArfGEF 1)
- IRF2BP1 (interferon regulatory factor 2 binding protein 1)
- ITGA7 (integrin subunit alpha 7)
- ITGB5 (integrin subunit beta 5)
- KIR2DL4 (killer cell immunoglobulin like receptor, two Ig domains and long cytoplasmic tail 4)
- KRTAP1-1 (keratin associated protein 1-1)
- LARP1 (La ribonucleoprotein 1, translational regulator)
- LAT2 (linker for activation of T cells family member 2)
- LDAF1 (lipid droplet assembly factor 1)
- LPAR3 (lysophosphatidic acid receptor 3)
- MANEA (mannosidase endo-alpha)
- MB (myoglobin)
- MPV17 (mitochondrial inner membrane protein MPV17)
- MVK (mevalonate kinase)
- NRIP3 (nuclear receptor interacting protein 3)
- NSD3 (nuclear receptor binding SET domain protein 3)
- NUS1P3 (NUS1 pseudogene 3)
- OGDH (oxoglutarate dehydrogenase)
- OR2H2 (olfactory receptor family 2 subfamily H member 2)
- ORC4 (origin recognition complex subunit 4)
- PCSK6 (proprotein convertase subtilisin/kexin type 6)
- PIGV (phosphatidylinositol glycan anchor biosynthesis class V)
- PIK3IP1 (phosphoinositide-3-kinase interacting protein 1)
- PILRB (paired immunoglobin like type 2 receptor beta)
- PKN1 (protein kinase N1)
- PLD2 (phospholipase D2)
- PLEKHF1 (pleckstrin homology and FYVE domain containing 1)
- PPIEL (peptidylprolyl isomerase E like (pseudogene))
- PPP2R2B (protein phosphatase 2 regulatory subunit Bbeta)
- PTMA (prothymosin alpha)
- RAB3GAP1 (RAB3 GTPase activating protein catalytic subunit 1)
- RANBP10 (RAN binding protein 10)
- RFK (riboflavin kinase)
- RHBDF2 (rhomboid 5 homolog 2)
- RHPN1-AS1 (RHPN1 antisense RNA 1)
- RPL18 (ribosomal protein L18)
- SAPCD1 (suppressor APC domain containing 1)
- SCD5 (stearoyl-CoA desaturase 5)
- SENP3 (SUMO specific peptidase 3)
- SKAP1 (src kinase associated phosphoprotein 1)
- SLC25A37 (solute carrier family 25 member 37)
- SLC38A6 (solute carrier family 38 member 6)
- SLC7A6 (solute carrier family 7 member 6)
- SYNGR1 (synaptogyrin 1)
- TADA2A (transcriptional adaptor 2A)
- TGM5 (transglutaminase 5)
- TLE1 (TLE family member 1, transcriptional corepressor)
- TMEM127 (transmembrane protein 127)
- TOX4 (TOX high mobility group box family member 4)
- TPMT (thiopurine S-methyltransferase)
- TRIM16 (tripartite motif containing 16)
- TSHB (thyroid stimulating hormone subunit beta)
- TUBB3 (tubulin beta 3 class III)
- UBE2NL (ubiquitin conjugating enzyme E2 N like (gene/pseudogene))
- VAMP2 (vesicle associated membrane protein 2)
- ZNF142 (zinc finger protein 142)

Decreased expression (100):
- GFOD1 (Gfo/Idh/MocA-like oxidoreductase domain containing 1)
- BAP1 (BRCA1 associated deubiquitinase 1)
- RWDD3 (RWD domain containing 3)
- CEND1 (cell cycle exit and neuronal differentiation 1)
- MON1B (MON1 vesicular trafficking associated B)
- INTS9 (integrator complex subunit 9)
- GPRC5C (G protein-coupled receptor class C group 5 member C)
- MBIP (MAP3K12 binding inhibitory protein 1)
- COPS7B (COP9 signalosome subunit 7B)
- CISH (cytokine inducible SH2 containing protein)
- LGALS9 (galectin 9)
- VPS11 (VPS11 core subunit of CORVET and HOPS complexes)
- PITPNM1 (phosphatidylinositol transfer protein membrane associated 1)
- LUC7L (LUC7 like)
- ITPRID2 (ITPR interacting domain containing 2)
- MPP1 (MAGUK p55 scaffold protein 1)
- H2BC12L (H2B clustered histone 12 like)
- ZNF529 (zinc finger protein 529)
- ENTREP3 (endosomal transmembrane epsin interactor 3)
- SDF2L1 (stromal cell derived factor 2 like 1)
- TMEM184B (transmembrane protein 184B)
- SHOC2 (SHOC2 leucine rich repeat scaffold protein)
- ZNF212 (zinc finger protein 212)
- POTEKP (POTE ankyrin domain family member K, pseudogene)
- CNP (2',3'-cyclic nucleotide 3' phosphodiesterase)
- TRIM22 (tripartite motif containing 22)
- FGF4 (fibroblast growth factor 4)
- NRBP1 (nuclear receptor binding protein 1)
- FNBP4 (formin binding protein 4)
- KDM7A (lysine demethylase 7A)
- GALNT6 (polypeptide N-acetylgalactosaminyltransferase 6)
- GCHFR (GTP cyclohydrolase I feedback regulator)
- FADS2 (fatty acid desaturase 2)
- PPP6R1 (protein phosphatase 6 regulatory subunit 1)
- ASF1B (anti-silencing function 1B histone chaperone)
- DNAAF2 (dynein axonemal assembly factor 2)
- VPS8 (VPS8 subunit of CORVET complex)
- KIAA0894
- CHRNB2 (cholinergic receptor nicotinic beta 2 subunit)
- TPBG (trophoblast glycoprotein)
- UTP20 (UTP20 small subunit processome component)
- PIN1 (peptidylprolyl cis/trans isomerase, NIMA-interacting 1)
- GNG10 (G protein subunit gamma 10)
- RABGEF1 (RAB guanine nucleotide exchange factor 1)
- RAB3IL1 (RAB3A interacting protein like 1)
- XDH (xanthine dehydrogenase)
- GTF2I (general transcription factor IIi)
- DEXI (Dexi homolog)
- PKMYT1 (protein kinase, membrane associated tyrosine/threonine 1)
- SECISBP2L (SECIS binding protein 2 like)
- AP1G2 (adaptor related protein complex 1 subunit gamma 2)
- MORC3 (MORC family CW-type zinc finger 3)
- CBFA2T3 (CBFA2/RUNX1 partner transcriptional co-repressor 3)
- USP8 (ubiquitin specific peptidase 8)
- SNAP29 (synaptosome associated protein 29)
- IP6K1 (inositol hexakisphosphate kinase 1)
- ITGAV (integrin subunit alpha V)
- KPNA4 (karyopherin subunit alpha 4)
- PPM1G (protein phosphatase, Mg2+/Mn2+ dependent 1G)
- CHCHD3 (coiled-coil-helix-coiled-coil-helix domain containing 3)
- SDHAF3 (succinate dehydrogenase complex assembly factor 3)
- ERCC3 (ERCC excision repair 3, TFIIH core complex helicase subunit)
- IRF1 (interferon regulatory factor 1)
- GLRX2 (glutaredoxin 2)
- CHST4 (carbohydrate sulfotransferase 4)
- KRABD4 (KRAB domain containing 4)
- NIPSNAP2 (nipsnap homolog 2)
- TMA16 (translation machinery associated 16 homolog)
- DHRS3 (dehydrogenase/reductase 3)
- FAM50A (family with sequence similarity 50 member A)
- GATAD2A (GATA zinc finger domain containing 2A)
- BCL2L13 (BCL2 like 13)
- CERS2 (ceramide synthase 2)
- ARID4A (AT-rich interaction domain 4A)
- ITPKC (inositol-trisphosphate 3-kinase C)
- ZNF767P (zinc finger family member 767, pseudogene)
- ZNF140 (zinc finger protein 140)
- NOC2L (NOC2 like nucleolar associated transcriptional repressor)
- HINFP (histone H4 transcription factor)
- MFF (mitochondrial fission factor)
- VILL (villin like)
- ZC3H3 (zinc finger CCCH-type containing 3)
- PNRC1 (proline rich nuclear receptor coactivator 1)
- POGLUT1 (protein O-glucosyltransferase 1)
- SLC16A10 (solute carrier family 16 member 10)
- GLMN (glomulin)
- DNAJC11 (DnaJ heat shock protein family (Hsp40) member C11)
- TM7SF2 (transmembrane 7 superfamily member 2)
- PCYT2 (phosphate cytidylyltransferase 2, ethanolamine)
- RAB1B (RAB1B, member RAS oncogene family)
- FOXM1 (forkhead box M1)
- TOMM22 (translocase of outer mitochondrial membrane 22)
- MOCS2 (molybdenum cofactor synthesis 2)
- TMEM267 (transmembrane protein 267)
- SIRT7 (sirtuin 7)
- MAVS (mitochondrial antiviral signaling protein)
- EIF2B3 (eukaryotic translation initiation factor 2B subunit gamma)
- TCTN2 (tectonic family member 2)
- KRI1 (KRI1 homolog)
- MOCOS (molybdenum cofactor sulfurase)
